Organism: Homo sapiens
Source: Harmonizome dataset LINCS L1000 CMAP Signatures of Differentially Expressed Genes for Small Molecules
Set type: small molecule perturbation
Association: gene-small molecule associations by differential expression of gene following small molecule perturbation
Measurement: gene expression by L1000 assay

Increased expression (33):
1060P11.3, ADAMTS1, AMIGO2, ANKRD10, ARHGAP44, ASS1, AZGP1, BTG2, CAPG, CES1, CHN2, CLU, CTSA, CYB5R2, ELF5, FTH1, HOOK2, NFIL3, PDE4B, PDGFRL, PRKAG2, PROM1, RAB25, REEP5, RFX5,
SFN, SFRP1, SGK1, SLC11A2, TIAM1, TMT1A, TOX3, WFDC2

Decreased expression (31):
- BMP2 (bone morphogenetic protein 2)
- CLIC3 (CLIC family member 3)
- NUSAP1 (nucleolar and spindle associated protein 1)
- CEMIP (cell migration inducing hyaluronidase 1)
- SLC1A1 (solute carrier family 1 member 1)
- MYLK (myosin light chain kinase)
- MYBPC1 (myosin binding protein C1)
- GPM6B (glycoprotein M6B)
- STAT1 (signal transducer and activator of transcription 1)
- YTHDF1 (YTH N6-methyladenosine RNA binding protein F1)
- EDNRB (endothelin receptor type B)
- CD69 (CD69 molecule)
- COCH (cochlin)
- IFI44L (interferon induced protein 44 like)
- TIMM9 (translocase of inner mitochondrial membrane 9)
- HLA-DRA (major histocompatibility complex, class II, DR alpha)
- TCL1A (TCL1 family AKT coactivator A)
- POLE3 (DNA polymerase epsilon 3, accessory subunit)
- INAVA (innate immunity activator)
- PRPF4 (pre-mRNA splicing tri-snRNP complex factor PRPF4)
- CLEC2B (C-type lectin domain family 2 member B)
- SLC2A5 (solute carrier family 2 member 5)
- MAN1A1 (mannosidase alpha class 1A member 1)
- IL13RA2 (interleukin 13 receptor subunit alpha 2)
- DMAC2L (distal membrane arm assembly component 2 like)
- HLA-DPA1 (major histocompatibility complex, class II, DP alpha 1)
- CPA3 (carboxypeptidase A3)
- IGHM (immunoglobulin heavy constant mu)
- PAWR (pro-apoptotic WT1 regulator)
- TSPYL5 (TSPY like 5)
- CXCL9 (C-X-C motif chemokine ligand 9)

Set: BRD-K29983336_rondual-kinase-inhibitor_HT29_24_h_10_um
